# C6ORF10

Organism: Homo sapiens
Source: Enrichr library LINCS L1000 CRISPR KO Consensus Sigs
Set type: genes differentially expressed after knockdown, knockout, mutation or overexpression of the named gene
Resource: https://maayanlab.cloud/sigcom-lincs/#/Download

Up-regulated or higher (247):
LSM2, SPARC, RAB13, PLGRKT, LAMP5, DAXX, TMEM14B, LYRM4, NTS, FAR2, GIMAP5, PAK1IP1, LAGE3, DDHD2, PIR, CETN2, NR2F1, FAM171A1, BGN, NRN1, IL1R1, THYN1, DSCC1, PTGS2, DEFA5,
UBE2C, GMPR, CDH6, ST6GAL1, STAT3, RAD51AP1, LBR, CEBPD, SNRPD3, MAOA, MRTFB, TEK, VRK1, CRYM, DCXR, HNRNPL, ADIRF, STEAP1, CCDC47, CBX3, AQP3, SEC23A, PSMB3, CHEK2, BIRC5,
SNCA, ARHGAP15, CCL5, NSG1, S100A9, PHTF2, MDK, OLFM4, PCP4, RCN1, BMP4, FCGR2C, ICAM2, IGFBP2, PDE4D, RCN2, FABP1, CD3D, LRRC17, CCL20, UMOD, GPX2, LCN2, GUCY1B1, ALCAM,
FGFR4, ARL3, GSTO1, NSL1, DMBT1, CXADR, GRB7, EDAR, ITGA8, MECOM, RPA3, DTL, EXOSC9, COL6A3, TCF21, SPON1, SEMA3F, LSM5, BPHL, CFI, CSGALNACT1, ACAT2, TSNAX, PCCA, C1QBP,
HADH, CD48, CRELD2, FCGBP, HS2ST1, LSM6, MMP9, IGFBP5, IDH2, GCA, PRKD3, LRP4, MT1F, CTDSPL, RBM3, LIPT1, ODC1, CSTA, CA12, CYBRD1, HSD11B2, GSTM3, CCNF, CXCL14, BCHE,
BTK, SIVA1, NELL1, CDC7, CTSW, RNF5, SSX2IP, LAMP3, NPAT, FGFR3, IFT52, SELENBP1, COL1A2, CD9, NELL2, PCGF2, PTGDS, PCYOX1L, TMEM14A, SRGN, LPAR6, GPR183, WT1, GJA1, COPS4,
AOC1, VCAM1, NPM3, HEXB, S100A8, SMAD6, TXNDC9, LMNB1, GGH, ELOVL6, CRIP2, DOCK4, CYTIP, LOXL1, PTDSS1, FAM162A, P3H4, ADD3, ITGAE, PLAT, EVI2A, ADSL, PITPNC1, REG1A, ALOX5,
PRIM1, RNF43, ENO2, DEGS1, ARPP19, CYP1B1, ITGB3BP, RGS1, CD320, SLC39A8, ASH2L, REG1B, GPM6A, EBP, CD96, POLE2, SNRPG, PLN, EMP2, CD69, MAD2L1, MLF1, RNF144A, LYRM1, DPEP1,
FRZB, S1PR1, HTRA1, DCK, LEF1, BAMBI, TSPAN7, LAPTM5, ITM2A, MAL, PEX2, BRCA1, COLEC12, SCML1, NME4, TSPAN12, TYRP1, RNF167, KLRB1, DEFA6, CDK1, MMP12, TMEM38B, SSBP2, ANPEP,
SAMSN1, SCNN1A, AKR7A2, BCAS2, APOC1, NPHS2, ABCC4, EAPP, ID4, EFEMP1, HAT1, CCNB2, FKBP3, TIMM17B, CST7, IFITM1, C7, IL2RG, ARG2, ELF3, MEIS2, LYVE1

Down-regulated or lower (244):
ABAT, ACADVL, ACSL1, ACTA1, ACTB, ACTN4, ADO, AHNAK, AK1, AKAP17A, AMIGO2, AMOTL2, ANO1, ANXA3, APLP2, ARID1A, ASNS, AZGP1, BTBD3, CA2, CAV2, CCNG2, CCNL1, CCNL2, CD164,
CD55, CDA, CDC34, CDK5RAP3, CDKN1A, CDS1, CDV3, CEBPB, CHAC1, CHGB, CITED2, CKM, CLIP1, COL11A1, COL15A1, COPB2, CRCT1, CRYAB, CSRP3, CTSZ, CX3CR1, CYB5R2, CYBA, DAPK1, DHRS2,
DKK1, DNAJA1, DNAJA3, DNAJB2, DRAM1, DUSP4, DUSP5, DYNC1LI2, EEF1A2, EGR1, EGR2, ELL2, EN1, ENTPD4, EPHA2, EZR, F13A1, FABP7, FBXO11, FHL2, FIS1, FNBP1, FNDC3B, FSTL3, GAB2,
GABRP, GAL, GNA11, GOLGA8A, GRAMD2B, GSN, HACD1, HERPUD1, HMOX1, HOMER3, HSD17B2, HSPA1A, HSPA5, HSPA6, HSPB8, HTATIP2, IER2, IER5, IGF2R, IL32, INPP4B, IRS2, ISG15, JAK1, KBTBD11,
KIF5B, KLF6, KLHL41, KMT5B, KRT14, KRT17, KRT19, KRT23, KRT7, KRT81, LYN, LYST, MAGEA4, MAP1LC3B, MAP7, MARCKS, MB, MBP, ME1, MET, MFAP5, MGAT4B, MGLL, MID1IP1, MITF,
MLPH, MLXIP, MTCL1, MVP, MX1, MYBPC1, MYBPC2, MYC, MYH3, MYL2, MYO6, MYOF, NCOA3, NDFIP1, NFATC3, NIT1, NOTCH2NLA, NPIPA1, NPIPB3, OXTR, P4HA2, PAFAH1B1, PAWR, PDE4DIP, PDLIM5,
PEG10, PEG3, PERP, PHACTR2, PILRB, PINK1, PIP, PLAAT3, PLCB4, PLK2, PLPP2, PON3, PPFIBP2, PPL, PPP1R15A, PPP4R3A, PRNP, PROM1, PRSS23, PSG5, PTER, RAB1A, RABEP2, RAP1GAP2, RBP4,
RELB, RHOD, RND3, RNFT1, ROPN1B, RPL10, RRAGC, RSRP1, RTN4, RUFY3, RYBP, S100A11, SCGB1D2, SCGB2A2, SERPINA5, SERPINB1, SERPINB5, SETD5, SGK1, SHTN1, SIRPA, SLC27A6, SLC38A1, SLC38A2, SLC39A14,
SLC5A6, SLC6A14, SMURF1, SOX11, SPRED2, SQSTM1, SRSF5, STAT6, STC2, STIP1, STK39, TAGLN, TCF7L2, TENT5A, TFAP2C, TFF1, TFF2, TGFBI, TIMP3, TMCC1, TNFAIP2, TNFRSF10B, TNFRSF12A, TNNC1, TNS3,
TP53BP2, TPD52L1, TRIB1, TRIM22, TSC22D2, TTN, TUFT1, TXLNA, TXNRD1, VNN1, VPS4B, WASHC4, YBX3, ZBTB35, ZDHHC11, ZFAND5, ZNF117, ZNF224, ZNF83
